Gene set: MAPK1IP1L
Organism: Homo sapiens
Source: Harmonizome dataset LINCS L1000 CMAP CRISPR Knockout Consensus Signatures
Set type: gene perturbation
Association: gene-gene associations by differential expression of gene A following perturbation of gene B
Measurement: gene expression by L1000 assay
mitogen-activated protein kinase 1 interacting protein 1-like.  (NCBI Entrez Gene Database, 93487)
Link: https://ncbi.nlm.nih.gov/gene/93487

Increased expression (250):
CXCL14, NUSAP1, SCD, PLK1, AKAP8, WDR7, FASN, NETO2, LCP1, HMG20B, ADAMDEC1, MMP9, LRRN3, PIP, PRKAR2B, CD36, PRDX2, PTP4A2, FRZB, SLC6A8, VCAM1, OIP5, CCNF, PIN1, CIT,
PLTP, MYBL2, GRB14, BPIFA1, CCNB2, PBX3, UBE2S, TNC, DHFR, MUC2, CHEK2, MAOA, CPS1, TMSB15A, NFATC3, LRP2, MRTFB, PRC1, MPHOSPH9, BMP2, TSPAN13, KIF20A, RBM8A, NTS, PAFAH1B1,
AKR7A2, KIF11, APMAP, SERPINI1, RNF130, NCAPG2, FBN2, CENPE, NAE1, MAP7, TFF1, NQO2, SPCS3, RNF128, CHGB, HADHA, PDZD2, GOLGA8A, LBR, COL9A3, RAPSN, ABHD2, VIM, ACAA2, NFIB,
HMGB2, MSRA, HNRNPA3, NEMP1, TIMELESS, TOP2A, HILPDA, NNMT, KRT20, MKNK1, AURKB, NEK2, LGALS1, CTSZ, PPARG, CDH3, ASF1B, KIF15, TGFA, BIRC5, LSR, TBC1D31, OLFM1, PCK1, NDRG1,
NCAPH, KIF20B, L1CAM, HMGB3, CLU, ANOS1, ARL6IP1, ARHGAP44, SHLD2, ADAMTS3, CARTPT, STAU2, TBC1D9B, HPGD, RPA1, CYP2A6, MCUR1, CRABP1, RGS5, KIFC1, PDCD4, ERBB2, CBFB, PIM1, RAB11A,
PPP3CA, TSPAN12, GCHFR, TMPO, RPS6KA1, GLYAT, SPARC, UBE2N, SORBS3, LMNB2, FGFR3, NUDT11, CDCA4, ARHGEF10, MAPRE2, DSP, ESPL1, TECR, HMMR, RFC5, PLIN1, PLPPR1, FTO, ACSM5, WDTC1,
ATP5IF1, HERPUD1, NEIL3, STMN2, TFF3, DEK, FANCI, DHRS11, SNX10, ZG16, PLP1, NARF, KCNN2, GLA, PPP1R2, HS3ST2, CRLF1, CANT1, LIG1, TENM1, SDC4, MMD, PPP1R1A, SIK2, PCSK1,
ME1, PTTG1, ACSL1, LOC283683, WASHC4, ASPH, S100B, HS2ST1, ADGRL3, KIF18B, NELL2, UGT2A3, IMPDH1, SIGLEC15, CBR4, TARDBP, EFR3A, LGR4, GRINA, HACL2, LTB, SPINK5, ABCA2, BSG, ELF5,
CYFIP1, TBC1D30, CYB5A, FSD1, GPAA1, MFAP2, SLC1A3, SULT1E1, SFTPB, TRPM4, TRIP13, CYP1B1, IFT81, AKR7A3, TRAPPC3, PRKACB, PSIP1, RCAN2, LMO3, EFNB3, HMGB1, PDGFRL, CDC45, INSIG1, ELOVL6,
TSPAN4, PSD3, GAL, CA2, SLC26A3, FOXM1, SPAG5, CDKN1B, SUB1, ANP32E, LUZP1, ADAM23, HMGCS2, CH25H, PKMYT1, PIMREG, HSDL2, LEPR, SLC4A4, KRT17, SUCLG2, AUNIP, CUTC, HDGF, TMEM255A

Decreased expression (248):
DEFB1 HSPA1A MAPK1IP1L SERPINB2 KRT19 CITED2 KLF4 KRT23 CRISP3 CXCR4 IFI27 H2BC5 HSPA2 TUBB6 AREG TSPAN8 OPN3 PAK1 KLK10 FXYD3 DKK1 SLC27A3 DLK1 SLPI ATF3
SCGB2A1 BEX4 S100P MFAP5 DUSP5 IFI16 CEMIP MMP7 SERPINA5 ALB ANXA1 SERPINB1 PTP4A1 SNAI2 KYNU ARMCX1 KIF5C H2AC6 KLK11 LGALS3 TRIB2 ARID4A CAV1 CYP4B1 ABHD4
LY96 CNIH1 CGRRF1 NT5E PEG10 LPAR6 CRYAB ITM2A TM4SF1 CAV2 STK38L TNFSF4 PEA15 TNFSF10 TIMM9 ZNF410 CSRP1 COL6A3 IL6ST DCN IFIT3 RRAGD DAAM1 CDKN1A GAB2
GULP1 GLS FOLR1 SGK1 PPP2CB GJA1 CLTB ASNS SCNN1A ACTR10 RNF167 BIK CALCOCO2 CEBPB GLUL SCEL LGALS13 CSTA SLC24A3 OSR2 CEACAM6 AGPS PSMB9 KRT7 PREPL
COL15A1 CEBPD RAB32 PLIN3 TACSTD2 LAMB3 PLAAT4 HMOX1 CNN1 SLC25A46 CD93 IRF7 RIOK3 ELF3 PSEN1 EMP1 GSTZ1 IL10RB MYC MNAT1 CHAC1 AHSA1 H2BC12 RAB11FIP1 KLK8
GBP2 MRPL18 PEG3 UPP1 MYB RTP4 AKR1B10 WT1 SNAPC1 CCNB1IP1 TMEM260 CLDN7 APEX1 SELL ZMAT3 TPD52L1 SCGB1D2 F2RL1 HSPH1 AKAP12 ADGRG2 MVP GRB7 RRAGA IFI44
CHORDC1 PRMT5 GRAMD2B GBP1 MARCHF7 BAG2 LCN2 NCBP2 EIF2B2 TST ELL2 CASP4 NUMB GALC GUSBP3 GABRP ZNF430 NEDD9 CLIC5 NPR1 JAG1 ACTB TRIM38 ALOX5 ZNF185
RALA MSX1 CHIC2 PDZK1IP1 BCAT1 PLAGL1 STK17A IRF1 KRT18 ZNF91 ODC1 EXOC5 TMPRSS4 VTCN1 IRF9 COG7 CSRP3 CTTN FGG TRAF5 MED6 PITX3 APOA2 TICAM1 PLAU
ERAP2 WARS1 ISG15 TRIM16 STXBP6 RHOBTB3 PNMA1 PAEP ISLR ANXA3 PHLDA2 S100A14 BAG3 TSC22D2 PICALM TRIP6 TBPL1 SPTBN1 RBPMS COL14A1 GADD45A KRT13 NMD3 IL33R ESR1
KLF6 MAL RRAD CORO1C GLRX GTF2H5 RRS1 PPP4R3A BAZ2B MAGEA3 RSL1D1 CLDN10 IFI44L CPM SSBP2 CFI GDF15 IFIT1 LANCL2 CHN2 RHCG CLEC11A DUSP1
